Organism: Homo sapiens
Source: CM4AI KOLF21J CRISPRi Gene Perturbation Atlas, Harmonizome

Up-regulated genes (240):
ABCG5 ACTL10 ADAMTSL5 ADGB ANKRD55 ANXA8 AOC3 AP3S1 APOBEC3H ARID3C ARL5C ASB18 ASB5 ATN1 ATP13A5 B3GNT6 BHLHA15 BSPH1 C11orf42 C11orf91 C22orf42 CA5A CALM1 CAMP CARD16
CCDC102A CCDC9B CCL25 CCN6 CCR6 CD177 CD19 CD79A CELSR2 CFAP141 CFAP65 CFB CKM CLCNKB CLEC19A CLEC4A CLEC5A CNR1 CNTF CNTN6 CPB1 DES DKK1 DNAI4 DNAI7
DOK6 DPF3 DPM2 DPY19L1 DYNLT1 EDN1 EGFLAM EIF2S3B EIF3C ENPP6 EPS8 FAM153A FAM9B FATE1 FCER2 FEM1C FGF21 FIMP1 FSCN2 GAGE10 GALR3 GC GCSAML GEN1 GGT6
GJA5 GJB2 GML GNRHR GOLGA6A GP1BB GPR21 GPR50 GSTA2 GTF2A1 GTF3C1 HAPLN2 HAS1 HES2 HES5 IFNE IFTAP IKZF3 IL16 IL17RD IL18 IL2RA IL36B INSM1 IRAK1BP1
IRF5 ISM2 ITGB3 KASH5 KCNA6 KCND1 KCND3 KCNE1 KCNG2 KCNK2 KCTD11 KDM1B KIF19 KIF5B KIF6 KLF1 KLF9 KLHL35 KLRF1 LAPTM5 LEAP2 LECT2 LGALS4 LHFPL7 LRRC36
LRRK2 M1AP MAJIN MAP3K19 MAP7D2 MC5R MCHR1 MED9 MIA MN1 MOS MPV17 MPZL3 MRPL53 MTRF1 MYOM2 NBPF19 NIPA2 NPR3 NUDCD2 OPN4 OTC P2RY13 PAX2 PAX5
PBOV1 PCDHGC4 PI15 PIAS2 PITX1 PLA2G4E PLEKHG7 PLG PNMA6F POPDC2 POU4F1 POU4F2 PPEF2 PRH2 PRR15L PRSS36 PRSS41 PTPN7 PTTG2 RAB27B RAB7B RAD23A RASSF10 RBM44 RCC2
RELB REP15 RGS8 RNF114 RNF220 RTP3 SAA1 SAA2 SCAND1 SCGN SGCG SHISA8 SIX6 SLC22A16 SLC4A1 SLC4A2 SMLR1 SMPD1 SP6 SPATA3 SPATA9 SPMAP2 SPX SRD5A1 ST6GAL2
ST6GALNAC2 STX11 SULT1A4 SULT1E1 SUN3 TACR2 TAL2 TAS2R1 TBC1D26 TBX18 TBX22 TEX26 TGM1 TGM6 THRB TMCO2 TMEM156 TMEM270 TMEM276-ZFTRAF1 TMEM41B TMEM71 TMEM9B TNFAIP3 TPRX1 TRAF5
TRPV6 TSPAN19 TSPAN2 TTLL13 TUBB8B UBA7 UNC93A UQCRC1 VPREB3 WFDC10A WNT10B WNT5B XPNPEP2 ZFP57 ZNF703

Silenced gene: ZNF516
